BRD-K98676510_N-[4-(1,1,1,3,3,3-hexafluoro-2-hydroxypropan-2-yl)phenyl]-5-pyridin-2-ylthiophene-2-sulfonamide_HT29_6.0_h_10.0_um
Homo sapiens, Harmonizome dataset LINCS L1000 CMAP Signatures of Differentially Expressed Genes for Small Molecules

Set type: small molecule perturbation
Association: gene-small molecule associations by differential expression of gene following small molecule perturbation
Measurement: gene expression by L1000 assay

Increased expression (187):
1060P11.3, ABCG2, ABHD3, ACAT1, ACOT7, ADA, ADCY9, AGT, AKAP12, AKR1B1, ALDOC, ANXA6, AOX1, ARHGAP29, ASMTL, ATG2A, ATP6AP2, ATP6V0D1, ATP6V1D, BBLN, BLVRA, BNIP3L, BRD3OS, CALCOCO2, CALM1,
CAP1, CCND3, CDK2AP2, CDKN1A, CDKN1C, CETN2, CGRRF1, CHST15, CIB1, COL1A1, COL9A3, CRIP1, CTH, CYB5R1, CYFIP2, DDIT4, DLD, DNAJB1, DSTN, ECHDC3, ECI2, ELOVL5, ENAH, EZR, FADS1,
FBXO2, FHL1, FN1, FOXO4, GADD45B, GLRX, GLS, GMCL1, GNAI2, GPX3, GUK1, H2BC5, HEBP1, HECA, HMGCS1, HMOX1, HSPA1A, HSPA2, HSPA6, HSPA8, HSPB1, HSPH1, IDH1, IDI1, IDS,
IER5, IFI27, IFI30, IFI6, IFT57, IL32, INSIG1, ITM2A, KCTD5, LGMN, LIPA, LITAF, LPIN1, LTA4H, MAGEB2, MAGED1, MAP1LC3B, METRN, MICB, MLF1, MPC1, MPZL1, MT1E, MT1F, MT1H,
MT1HL1, MT1X, MT2A, MXRA7, NAT1, NDRG3, NDUFV1, NEAT1, NET1, NEU1, NME5, NME7, NMT2, NOSIP, NUPR1, OAT, OPTN, OSBPL8, OSTM1, PALLD, PAPSS2, PBXIP1, PCSK1N, PDLIM2, PHGDH,
PHYH, PLA2G15, PLD3, PNMA2, PRDX1, PRKAR2B, PTP4A1, RAB11FIP1, RAD9A, RAP1GAP, RFK, RGS10, RGS2, RHOB, RHOBTB3, RIMS3, RIOK3, ROGDI, RRAGD, RTN3, SARAF, SAT1, SCPEP1, SEPHS2, SEPTIN6,
SERPINB9, SERPINI1, SGK1, SIGIRR, SIK1, SLC1A1, SLC2A3, SMARCD3, SNAP23, SNN, SORBS3, SRPX, STX1A, STXBP1, TAX1BP1, TBPL1, TCFL5, TIMP3, TNFSF10, TNNT1, TOB1, TPST2, TRAK2, TSC22D3, TSNAX,
TSPAN4, TSPAN7, TUBA1A, TUBB2A, TUFT1, VAMP7, VAT1, WDTC1, WIPI1, YPEL5, ZMAT3, ZNF277

Decreased expression (88):
- ADORA2B (adenosine A2b receptor)
- AIM2 (absent in melanoma 2)
- ANXA10 (annexin A10)
- ATF5 (activating transcription factor 5)
- BEX1 (brain expressed X-linked 1)
- BHLHE41 (basic helix-loop-helix family member e41)
- BMP4 (bone morphogenetic protein 4)
- BTG1 (BTG anti-proliferation factor 1)
- CBFB (core-binding factor subunit beta)
- CCNA2 (cyclin A2)
- CLEC5A (C-type lectin domain containing 5A)
- COL4A6 (collagen type IV alpha 6 chain)
- COMT (catechol-O-methyltransferase)
- CPA3 (carboxypeptidase A3)
- CST7 (cystatin F)
- CTSE (cathepsin E)
- CXCL11 (C-X-C motif chemokine ligand 11)
- CYP3A5 (cytochrome P450 family 3 subfamily A member 5)
- DENND2D (DENN domain containing 2D)
- ENTPD1 (ectonucleoside triphosphate diphosphohydrolase 1)
- EREG (epiregulin)
- F5 (coagulation factor V)
- FOSL1 (FOS like 1, AP-1 transcription factor subunit)
- FST (follistatin)
- GPR171 (G protein-coupled receptor 171)
- GPX2 (glutathione peroxidase 2)
- GSAP (gamma-secretase activating protein)
- GTF2I (general transcription factor IIi)
- GZMB (granzyme B)
- HAS2 (hyaluronan synthase 2)
- HMGB2 (high mobility group box 2)
- HNRNPAB (heterogeneous nuclear ribonucleoprotein A/B)
- HNRNPDL (heterogeneous nuclear ribonucleoprotein D like)
- IGHM (immunoglobulin heavy constant mu)
- IRAK1 (interleukin 1 receptor associated kinase 1)
- KANK1 (KN motif and ankyrin repeat domains 1)
- KEAP1 (kelch like ECH associated protein 1)
- KRT13 (keratin 13)
- KRT15 (keratin 15)
- LANCL2 (LanC like glutathione S-transferase 2)
- LCN2 (lipocalin 2)
- LMNB2 (lamin B2)
- LTF (lactotransferrin)
- MAP3K5 (mitogen-activated protein kinase kinase kinase 5)
- MCTP1 (multiple C2 and transmembrane domain containing 1)
- MECOM (MDS1 and EVI1 complex locus)
- MEIS2 (Meis homeobox 2)
- MMP12 (matrix metallopeptidase 12)
- MPZL2 (myelin protein zero like 2)
- MYC (MYC proto-oncogene, bHLH transcription factor)
- NBN (nibrin)
- NOP16 (NOP16 nucleolar protein)
- OBSL1 (obscurin like cytoskeletal adaptor 1)
- OGFOD3 (2-oxoglutarate and iron dependent oxygenase domain containing 3)
- P4HTM (prolyl 4-hydroxylase, transmembrane)
- PCDH7 (protocadherin 7)
- PHLDA1 (pleckstrin homology like domain family A member 1)
- PLK1 (polo like kinase 1)
- PNN (pinin, desmosome associated protein)
- PSCA (prostate stem cell antigen)
- RAD23B (RAD23 nucleotide excision repair protein B)
- RCN1 (reticulocalbin 1)
- RPL10 (ribosomal protein L10)
- RTP4 (receptor transporter protein 4)
- SCUBE2 (signal peptide, CUB domain and EGF like domain containing 2)
- SERPINA1 (serpin family A member 1)
- SINHCAF (SIN3-HDAC complex associated factor)
- SLC35F2 (solute carrier family 35 member F2)
- SMAGP (small cell adhesion glycoprotein)
- SPINK1 (serine peptidase inhibitor Kazal type 1)
- SPRR3 (small proline rich protein 3)
- SPRY2 (sprouty RTK signaling antagonist 2)
- ST6GAL1 (ST6 beta-galactoside alpha-2,6-sialyltransferase 1)
- STEAP3 (STEAP3 metalloreductase)
- SYNCRIP (synaptotagmin binding cytoplasmic RNA interacting protein)
- TACSTD2 (tumor associated calcium signal transducer 2)
- TCERG1 (transcription elongation regulator 1)
- TDO2 (tryptophan 2,3-dioxygenase)
- TFF1 (trefoil factor 1)
- TLCD3A (TLC domain containing 3A)
- TMPRSS4 (transmembrane serine protease 4)
- TNFRSF17 (TNF receptor superfamily member 17)
- TTC39A (tetratricopeptide repeat domain 39A)
- UPK1B (uroplakin 1B)
- USP1 (ubiquitin specific peptidase 1)
- VTCN1 (V-set domain containing T cell activation inhibitor 1)
- WEE1 (WEE1 G2 checkpoint kinase)
- ZFP36L2 (ZFP36 like 2 zinc finger CCCH-type)
